Organism: Rattus norvegicus
Source: Enrichr library TG GATES 2020
Set type: genes differentially expressed in rat or human cells and tissues after a compound
Resource: https://toxico.nibiohn.go.jp/english/

Genes (1670):
Cant1, Gart, Ipo11, Rhoc, LOC102550606, LOC100911038, F8, Rbl2, Timm8b, Myo1d, Man2b1, Wdr75, Ppa2, Pih1d1, Alkbh2, Hpf1, Slc13a3, Pfdn1, Nrep, Cstb, Slco2a1, Kif20b, Rnf138, Slain2, Tfb1m,
Ifrd1, Tcirg1, Apex1, Rnase4, Srp19, Cops3, Syf2, C18h18orf54, Zbtb8os, Ldhb, Irx1, Disp1, Txnrd1, Mbtps2, Zfand2a, Ablim3, Arpin, Cpb2, Abcb6, Stk4, Anxa7, Acsm3, Abhd3, Hykk, Gpatch4,
Ctc1, Obp3, Aen, Irf2bpl, Pon3, R3hdm2, Ftsj3, Gulo, Nbn, Pnkd, Eef1e1, Pld3, Slc16a10, Slfn3, Erp44, Prmt7, Thg1l, Wdr31, Dpyd, Med10, Esco2, Alkbh1, Inhbc, Cdk8, Eif5a,
Psmg2, Mgmt, Qprt, Rbpms, Vma12, Mnat1, Spag5, Cd74, Ttk, Dpcd, Arfrp1, Magt1, Ptprk, Tsen2, Gpatch11, Lpxn, Abcc6, Fads2, Xpo4, Rps11, Cct8, Sdsl, Sec63, Col18a1, Tmem161b,
Psmd6, Tom1l2, Prelid2, Tomm5, Nop9, Sltm, Rabggta, Tinagl1, Sez6, Avl9, Ppl, Lztfl1, Tmem120a, Lrp5, Ddx39a, Acad10, Col1a1, Pot1, Nme2, Mix23, Sirt7, Gosr2, Tmem234, Glrx2, Tcf20,
Adgrf5, Ccnc, Abca8a, Nup205, Nsdhl, Pde6d, Scamp5, Rfc3, Spire1, Utp14a, Lox, Ccdc107, Isoc2a, Rpl11, Otud6b, Dnajc5, Ralgapa1, Josd2, Prkaa1, Mgme1, Abhd1, Chpt1, Extl1, Omd, Orm1, L3mbtl3,
Snrpa1, Nsmce2, Mybl1, Aimp2, Bbs5, Tpd52l2, Vim, LOC100909491, Pfdn6, Isg15, Rpl23a, Vangl1, Ltv1, Rps24, Chd7, Slc28a2, Serpinb1a, Vnn1, Sil1, Tmem126b, Wapl, Cyp2j3, Cnksr3, Hsp90ab1, Cct5,
Nt5c3b, Elp5, Nupr1, Abcc3, C10h5orf15, Pik3r1, Tc2n, Mrpl12, LOC100912041, Nol12, Cenpm, Cxcl10, Pklr, Gcgr, Znhit6, Sugt1, Timm8a1, Pycr3, Smc2, Riox2, Dhx30, Iqgap3, Nabp2, Lrrc40, Dcxr,
Pcp4l1, Pop7, Prmt5, Tfpt, Mdm2, Aldh6a1, Chka, Heatr4, Sat2, Atp11c, Agxt2, Cldn25, Nipal2, Tusc3, Tbc1d25, Polr3g, Slc6a6, Fhl2, Impdh2, Pdk1, Atoh8, Bbox1, Cmtm6, Acadsb, Fkbp11,
Bspry, LOC102556004, Dab2ip, Mrpl53, Spata24, G6pc3, Itsn2, Ino80c, Amot, Dipk2a, Hdhd2, Fgf1, Dusp19, Postn, Efna5, Ssr1, Ppie, Lyrm2, Dcakd, Nifk, Cyp26a1, Trip12, Cct3, Snrpa, Slc41a2,
F9, Ghrl, Abhd6, Ppih, Mrps30, Hdac1, Pnisr, Pth1r, Spdl1, Ccdc68, CBM2, Igf2bp3, Ift81, Pcolce, Gstz1, Cdc23, Rnf151, Aldh1a7, Reep3, Cdc50b, Ca3, Ero1b, Echdc3, Wdfy2, Gucy1b2,
Rps15, Mcm4, Mpst, Uba6, Tbc1d1, Albfm1, Siral2, Fabp4, Dhps, Ssu72, Sfxn5, Zdhhc2, Pxmp2, Exosc1, Mrpl24, Faap20, Acmsd, Cyp1a1, Aspg, Slc39a4, Abracl, Eef1g, St6gal1, Trip4, Cchcr1,
Ndst1, Apol7a, Nxpe2, Rad17, Pros1, METTL7A1, Odf2l, Slc25a16, Ppp2r1b, Nfib, Gtf3a, Lrp1, Slc6a4, Pdxdc1, Dimt1, Cmya5, Slco1b2, Oplah, Mmp12, Rnf20, Crat, Rnf39, Gtf2f1, Mki67, Depdc1,
Rae1, Rnls, Akr1c19, Magi3, Snrpd2, Rgs10, Atrn, Asgr2, Hmgcr, Tstd3, Npw, Ptn, Lyrm1, Pals2, Nfe2l2, Ly96, Hspbp1, Gstm4, Acot9, Cyp2d4, Perp, Alyref, Arl6ip4, Igfbp3, Gadl1,
Irs3, Lgalsl, Ddias, Mmd2, Ifrd2, Cct7, Gatc, Dph5, Rpl27a, Ifi44l, Hmmr, Dusp1, Phyhd1, Edem1, Znrd2, Ift52, Supt20h, Htra1, Agpat3, P2ry1, Rhbdd3, Dpy30, Cited2, Skil, Pcgf5,
Nme6, Naa15, Flvcr2, Sephs1, Ola1, Aass, Jpt1, Top2a, Pon1, Flywch2, Abcg8, Zfp207, Mad2l1, Tpd52, Zfp593, Rtn4rl2, Mrpl13, RT1-CE5, Ift25, Wdr74, Nrcam, Anp32b, Dpy19l3, Carhsp1, Hexim1,
Slc25a24, Actr6, Fggy, Ppic, Lhpp, Anxa4, Ubl4a, Smc4, LOC102554403, Slc60a2a, Scd, Sppl2a, LOC100912606, RNASET2A, Itgav, Svbp, Fam216a, Cd14, Mcm7, Polr1a, Dclre1a, Elovl5, Katna1, Cyfip2, Lgsn,
Suclg2, Mapk1ip1, Pin1, Hmgn3, Nol6, Orc6, Dhrs7b, Eif3g, Dusp6, Nectin2, Nr0b2, Tp53i11, Mms22l, Poc5, Sub1, Igf2r, Pter, Ifi35, Lin7a, Ptrhd1, Nop56, Tubgcp2, Psme4, Copg1, Thoc7,
Katnb1, Gphn, Fam13a, Wsb2, Tbrg4, Epm2aip1, Dhx16, Tmem106b, Coq8a, Cystm1, Slc44a4, Id4, Usp18, Twsg1, Ier3, Zmat3, Hspb8, Igfbp2, Eif3f, Nit2, Zfp202, Mcm5, Ppid, Aatf, Clpp,
Rps2-ps10, Thoc5, Ankrd40, Comtd1, Galnt11, Vbp1, Anapc16, Pcmtd1, Dcn, Scarb2, Rps8, Mfsd1, Hat1, RT1-S3, Cpq, Aurka, Rpl13a, Ces1d, Tubb6, Pla2g6, Heca, Pdzph1, Tbl1xr1, Smoc1, Mat1a,
Slc38a3, Plcb1, Inmt, Nol9, Pfdn5, Appl1, Hook1, Rcan2, Chek1, Edem2, Lama5, Stt3a, Thrsp, Naaa, Pgrmc2, Tsc22d1, Phtf2, Adgrv1, Tmem123, Ccdc90b, Haus4, Mrps18b, Pstk, Cyp4f4, Emg1,
LOC257642, Arsa, Babam1, Gas5, Casp6, Gadd45a, Plgrkt, Wdr3, Ube2k, Tspan6, Coasy, Alg12, Rint1, Ints4, Thoc6, Neu2, Mtrf1, Polr1c, Tnfrsf12a, Hgd, Xkr5, Rnaseh2a, Cpped1, Lrp3, Kif22,
Cct6a, Lrpap1, Stk11ip, Pias4, Abca1, F12, Ccnd1, Stau2, Ang, Rnf25, Mfge8, Thumpd3, Slc66a3, Nek6, Dtl, Manf, Yrdc, Ccnd2, Pdk2, Myo1f, Lsm3, Ikbip, Slc25a48, Gstp3, Cks2,
Rps5, Tkfc, Nop58, Fam89a, Cebpz, Nr1i3, Nrg1, IRGM1, Acat1, Tinf2, Eif2s1, Rab30, Sorl1, Ugt2b7, Ndufs7, Lyrm9, Gmfb, Mrpl19, Mims2, Fam3c, Med13, Sult1c2a, Orc4, Igsf6, Tma16,
Ipo4, Ptprj, Klf9, Rnf125, Wwc3, Acss2, Ulk2, Sptbn1, Foxh1, Wdr12, Get4, Mybbp1a, Hebp2, Bckdha, Pelo, Lims2, Mapre1, Dnajc10, Tpm3, Adh4, Dpm2, Ruvbl2, Otub2, Ubxn6, Itgb1bp1,
Pdzrn3, Tfrc, Coa3, Sulf2, Cbx1, Bkgd, Cby1, Gadd45g, Slc45a3, Kif3a, Timm17a, Rbp2, Bcl6b, Ociad2, Serpina4, Ica1, Pald1, Pcca, Ifit3, Smim8, Acaca, Insig2, Elmo3, Ppan, Morf4l2,
Azgp1, Psmd13, Col5a2, Apoa4, Cenpn, Stat1, Cnn3, Plek2, Arhgap18, Ehbp1, Pfdn4, Slirp, Trub1, Lrrc59, Crym, Tyms, Kat2b, Spg7, Lpin1, Ube2n, Plin3, Golt1b, Rexo2, Gsdmd, Nup43,
Nsun5, Cd63, Gclc, Nsun2, Rab34, Nop14, Nsun6, Cdo1, Pafah1b3, Il7r, C2cd2, Glipr1, Amn1, Hbs1l, H19, Emc6, Acp5, Rnf213, Srd5a3, Fastkd2, Polr3d, LOC102549726, Amotl2, Mx2, Mrpl22,
Pno1, Socs2, Ciz1, Fkbp2, Mrps18c, Haus7, Lyz2, Gid4, Snrpd3, Thop1, Glrx3, Ca2, Parva, Sult1c3, Pbk, Paox, Rabepk, Plrg1, Znrf2, Aldh1l1, Usp1, Dnph1, Uroc1, Cct4, Rxra,
Arl6, Cdc123, Fmo4, Slc39a11, Degs1, Ier2, Chpf, Ftcd, U2af1l4, Macrod1, Zfp622, Tomm20, Timm13, Dlgap1, Rac1, KIS2, Col6a3, Riok3, Tsr1, Fem1b, Pfdn2, Tmem219, Stxbp6, Phf5a, Por,
Tnfrsf21, Ddx52, Dnlz, Ppif, Abtb3, Tpmt, Atxn7l1, Mrto4, Polr1e, Cbx5, Cish, Bub1, Trip11, Dmgdh, Poc1a, Gnpda1, Nt5e, Spry1, Ppp1r15b, Rab32, Kdr, Arih2, Pold2, Cars1, Eri2,
Zyg11b, Bdh1, Krt87, Rbbp7, Adgre1, Znhit1, Sphkap, Mims1, Gnat1, Akr1c3l1, Ipo13, Tpgs2, Fat1, Me2, PRDX2-PS2, Zswim7, Recql5, Agrn, Plin2, Pltp, Psmb7, Il6st, Prelid3b, Lgals3, Tsc22d4,
Prune1, Otc, Cibar1, Rybp, SMS-PS, DYNLT1A, Ak6, Tmem135, Tmem41a, Hscb, Stn1, Etf1, Ephx1, Gnai3, Tmem14a, Bud23, Slc17a4, Cask, Mrpl21, Baat, Cyp4a8, Utp4, Tuba4a, Hycc2, Prodh1,
Plekhb1, Spata6, Arhgap11a, Ubr3, Kiaa0040, Efna1, Aldoa, C8g, Agtr1a, Usp9x, Cryl1, Mphosph6, Dtwd1, Aarsd1, Ebi3, Cyp3a9, Gstm7, Cxhxorf38, Gpat4, Vxn, Xpo1, Ap4b1, Nudt5, Yars2, Slc33a1,
Ndc1, Mrpl50, Zfp688, Cmss1, Odc1, Nus1, Usp3, LOC100911553, Hsd3b7, Apobec1, Zdhhc13, Mdh1, Ubqln2, Gpnmb, As3mt, Cgref1, Pm20d2, Mtmr7, Qrsl1, Cyp39a1, Prkar1a, Fabp7, Atosa, Clcn5, Ccdc93,
Manba, Nat9, Mad2l2, Psmc2, Cstf3, Ldhd, Tardbp, Gss, Rala, Rpl19, Tk1, C1qbp, Vipr1, Cyp4v3, Selenoh, Snrpe, Smarcad1, Lin9, Exosc8, Arpc3, Dhx58, Polr1d, Tspo, Nr3c1, Nsf,
Banf1, Mtmr2, Phc1, Pdcd6ip, Slc16a6, Ctla2a, Srxn1, Ifit2, Rbp7, Slc22a8, Prdm4, Gnb1, Lcn2, Cyp2j10, Bcl3, Taf1d, Sdr39u1, Nat8f4, Klf6, Eif3l, Phtf1, Smyd2, Acsl1, Pak1ip1, Plpp2,
Aimp1, Ddi2, Nfil3, Pdrg1, Dmac2l, Wfdc21, Tubb2a, Taf11l1, Ctps1, Irak1bp1, Timeless, Asl, Usp10, Ccdc77, Raph1, Colec12, Ap2s1, Bcap29, Rtca, Duoxa1, Wdr73, Aldh7a1, Brix1, Npdc1, Ddx1,
Mipol1, Smim14, Znrf1, Sec13, Ddc, Slc10a1, Dpp8, Lipc, Abi2, Slc6a8, Mesd, Bysl, Pla2g12a, Mcrip2, Psmg4, Lage3, Pgam5, Lgals2, Prdx6-ps2, Gin1, Guk1, Ca1, Aspdh, Thyn1, Fcgr1a,
Dennd2d, Slc19a2, Aldh2, Setd4, Fam89b, LOC100365089, Suox, Smg5, Oaf, Mettl26, Spc24, Ccl21, Utp25, Cenpk, Gyg1, Slc13a4, Lyst, Paxx, Sdad1, Ptrh2, Rplp2, LOC100910237, Adi1, Mrpl39, Krt18,
Btg3, Rfc4, Eif3k, Irf2bp2, Nsd1, Tomm70, Ttc1, Myof, Anapc4, LOC102552369, Arpp19, P2ry2, Ccdc86, Hypk, St8sia3, Ift74, Eif2b2, Tcf7l2, Whr1, Acot4, Gpt2, Birc5, Atp6v1f, Polr2e, Gsta3,
Rig1, Cxcl16, Donson, Vgll4, Lto1, Kynu, Cct2, Ssr2, N4bp2, Bcs1l, Cox14, Rps23, Ivd, Fxyd5, Rars1, Cnnm3, Ciao2b, Pccb, Ugt2b34l1, Espl1, Ddx18, Cd9, Man2a1, Mrps7, Apol9a,
Nacc2, S1pr1, Fzd4, Sgcb, Epcam, Mcur1, Itgae, Trim25, Ngdn, Npas2, Snrpf, Ly75, Pias2, Hmgn2, Gpld1, Sel1l, Aldh1a1, TCPM1, Eif2b3, Csrp2, C1h19orf33, Igfbp4, Rps6kb1, Trib1, Heatr5a,
Sec61a2, Fxyd1, Tagln2, Cldn4, Enc1, Dtx3l, Arl11, Anxa2, Abitram, Akr7a3, Uri1, Ddx27, Pxdc1, Cyp3a18, Id1, Adprm, Ppil1, Rbmxl1, Col1a2, Trim2, Large1, Kpnb1, CRXOS, Tmem140, Rapgef4,
Cnih4, Slc35d2, Mrpl38, Tagln, GM20498, Hsd11b1, Ska1, Tars3, Ccdc66, S100a10, LOC102557498, Clec4a3, Mtap, Cdc42se1, Osgepl1, Pcsk6, Rnh1, Lmna, Rarres1, Atp2c1, Gna12, Ctps2, Acss3, Steap3, Slc46a1,
Sptssa, Rcc2, Col13a1, Csad, Rpl6, Mnd1, Smco4, Stard13, Zc3h15, Dnm1l, Rhobtb3, Gnmt, Slc27a5, Ppard, Dnaaf9, H2AW, Oas1a, Zwilch, Ubd, Gmnn, S100a6, Enpp5, Ube2m, LOC100909912, Myo6,
Acot2, Acot3, Il1rap, Ubash3a, Polb, Rhbdf1, Trmt10b, Tbl3, Ano7, Cstf2, Rpl4, Chek2, Arhgdia, Kdm5c, Wdr43, Rplp0, Pabpc1l2a, Pik3c2g, Ciao1, Rtcb, Serpina3n, Dnase2b, Coa5, Rcbtb2, Wee1,
Cpsf6, Tpst2, Phlda2, Dstl1, Acot1, Myl12a, Kif20a, Ackr4, LOC102554026, Calr3, Eef1d, Slc1a2, Wasl, Rtp4, Gins1, Atp6v1d, LOC100912167, RT1-Da, Cd276, Tmem184c, Itgb1, Nip7, Ehhadh, Tmco6, Ndufaf4,
Mrpl55, RPS4L, Ccnb1, Itgb3bp, Gtse1, Nubp2, Thnsl1, Zcchc10, Avpr1a, Slbp, Cyb561, Ddx59, Icoslg, Eef1b2, Ccdc51, Hsd17b2, Dpy19l4, Ethe1, Mtpap, Dbp, Lepr, Sdcbp2, Slc22a17, Ppm1k, Mcm3,
Mllt3, Eif3m, Atp2b2, Klf2, Fam110a, Apon, Frat2, Pbxip1, Pex19, Atp5if1, Dpp4, Igfals, Lrtm2, Pycr2, Eif2s3, Gimap4, Bclaf3, C10h17orf58, Rt1-ec2, Msi2, Slc25a3, Cops7a, Fdx2, Pfn1, Rsrp1,
Chordc1, Slc43a1, Prim1, Rps3, Ero1a, Pdcd11, Mlec, Ndufaf5, Sod3, Nhej1, Ddx20, Adh1c, Lama3, Ptprd, Szrd1, Ifi30, Alg8, Gramd2b, Rnaseh2c, Atp6v1c1, Rbck1, Hnrnph1, Zfp68, Naga, Mrps14,
Slc37a4, Vcf2, Trim5, Arl16, Rgs5, Sdf2l1, Lsm4, Prnp, LOC501038, Timp1, Gprasp3, Sv2b, Abhd14b, Uchl3, Ggh, Ruvbl1, C8b, Polr3c, Ca5a, C8a, Nrbp2, Higd1a, Aebp2, Slc4a1ap, Stac3,
Ddhd1, Mcm6, Gmfg, Aldh1l2, Lrrfip1, Atr, Tmbim7, Ppil3, Asf1a, Exo5, Etfrf1, Mrpl1, Hcfc2, Nme1, Rpa2, Bfar, Rcbtb1, Pop1, Wnk1, Eif2a, Gls2, Acly, Hpgd, Ndrg2, Gnl2,
Cacul1, Nfia, Fabp2, Akr1a1, Dao, Elapor1, Simc1, Nusap1, Tomm6, Ccnl2, Med30, Nceh1, Clec7a, Rrm1, LOC100912002, Nsd3, Mrpl52, Mrps18a, Smarcal1, Rpl22, Pip4p2, Egln1, Mrm3, Mpeg1, Mgat4b,
Dynll2, Blm, Chchd5, Nudcd2, Inhbe, Pvr, Vdac2, Gtpbp4, Jmjd8, LOC102547700, Cd44, Asb5, Znhit3, Rb1, Atp2a2, Akap5, Abcb11, Cyp2a2, Scn1b, Ddit3, Cyp2t1, Nox4, Dph3, Nucleolin, Ca8,
Rbms2, Nbea, Yeats4, Slc22a30, Hacl1, GM50478, Nol11, Btg2, Mbl1, Lss, Bmf, Ptgr1, LOC102550246, Fam174c, Sri, Eif4ebp3, Irgm2, Dctn6, Khnyn, Vwa8, Mrpl47, Cep70, Deptor, Dlgap5, Pus3,
S100a11, Cdca5l1, PRSS43, Tpgs1, Pmm1, Vps45, Eif3b, Slco2b1, Fabp12, Bdp1, Phlda3, Gabarapl1, St6galnac4, Gins4, Slc34a2, Gpr68, Trappc4, Fmo1, Hnrnpa1, Dazap1, Slc25a4, Pdia4, Bdh2, Cyp1a2, Bop1,
Mup4l1, Hspbap1, Zwint, Vps36, Pdcd2l, Antxr2, Paqr9, Abat, Ttc32, Bex3, Sgk1, Fubp1, Alkbh5, Abhd15, Coq10a, Slc25a12, Timm22, Trmt61a, Kif11, Asgr1, Adsl, Gckr, Mtx1, Nsa2, Rad23b,
Ttc7a, Crem, Aldh5a1, Cyp8b1, LOC100911534, Dcp1b, Irf9, Rpl14, Mreg, Jmjd6, Zfas1, Chd9, Sh3glb1, Pdgfrl, Akr1b15, Cndp1, Plaa, Pex39, Pkdcc, Aptx, Tbpl1, Fam117b, Hdc, Cela1, Papss2,
Rangrf, Cisd2, Gstm3, Masp2, Tubg1, Cyp2d3, GM11575, Ttpa, Med11, Etfdh, Get3, Gipc1, Eef1akmt1, Nde1, Zfp532, Spp1, Tcp1, Nasp, Eif3i, Slc25a23, Xtbd1, Cidea, Gstcd, Ppp1r3b, Saxo6,
Pacrgl, Olr59, Nefl, Bhlhe40, Nectin1, Lgals1, Bptf, Coq3, H6pd, Maged2, Mcm8, Hgfac, Mrpl58, Umps, Slc25a10, Rpp40, Eif4b, Pabpc4, Mmut, LOC684841, Lrrc51, Aqp7, Mapk9, Onecut2, Prr12,
Proc, Spa17, Ccng1, B4galt5, Dctpp1, Rmdn2, Pdcl3, Spata7, Sin3b, Rnft1, Asns, MUP8, Akip1, Wbp1l, Acer2, Prodh2, Slc20a1, Uba7, Selenon, Hspb1, Gar1, Nolc1, Aurkb, Tamm41, Rtn4rl1,
Abcc2, Popdc2, Rpl18a, Ndufaf7, Smn1, Cdca8, Hnrnpd, Mrpl35, Cd59b, Polr2m, Parp6, Tent2, Smarca2, Ipo5, Slc39a10, Cops4, Fasn, Anapc5, Dram1, Rbbp8, Smim1, Wbp4, Slco1a1, Nectin3, Snx8,
LOC100911946, Afg2a, Papss1, Ppp2r2d, Tfr2, Inhba, Mrps22, Myh10, Trmt1, Rfc2, Uba5, Tcn2, Hyou1, Slc35e3, RT1-Ba, Malsu1, Ddx49, Trmt6, Ctf1, Tpi1, Slc30a10, Nup85, Kyat3, Srfbp1, Zng1a,
Eps8l2, Slc49a4, Tmem245, Prpf3, Trit1, Ogg1, Cxcl12, Adhfe1, Rab3d, Dhtkd1, Cadps2, Igtp, Ncaph2, Plpp3, Cwc15, Smad5, Dlst, Lum, Hacd1, Ceacam1, Itih1, Smc5, Erap1, Zc3h14, Lect2,
Neurl3, Srsf6, Bzw1, Kng2, Tceal9, Ergic1, Sult1a1, Cxxc5, Phf20l1, Slfn5, Nudcd1, H1f0, Smpdl3b, Ptprs, Mccc2, Tspan33, Dab1, Noc2l, Swi5, Thap12, Caprin1, C1h11orf24, Crip2, Gcdh, Ift27,
Sugct, Smarca4, Mrpl49, Ppp1r7, Aplnr, Slco1a6, Palm2akap2, Cfhr4, Mphosph10, Zbed3, Bloc1s2, Zfr, Riok2, Zpr1, Ccdc124, Fads1, Apoa5, Lgals9, Tmem144

Gene list: 3d TAA
